BRD-K48803730_-666_MCF7_24.0_h_10.0_um
Homo sapiens, Harmonizome dataset LINCS L1000 CMAP Signatures of Differentially Expressed Genes for Small Molecules

Set type: small molecule perturbation
Association: gene-small molecule associations by differential expression of gene following small molecule perturbation
Measurement: gene expression by L1000 assay

Increased expression (82):
- CDKN1A (cyclin dependent kinase inhibitor 1A)
- ENO2 (enolase 2)
- FBXL12 (F-box and leucine rich repeat protein 12)
- DDIT4 (DNA damage inducible transcript 4)
- AKR1C3 (aldo-keto reductase family 1 member C3)
- SCGB1D2 (secretoglobin family 1D member 2)
- SDC1 (syndecan 1)
- PLCB1 (phospholipase C beta 1)
- IRF9 (interferon regulatory factor 9)
- EPHX1 (epoxide hydrolase 1)
- SEZ6L2 (seizure related 6 homolog like 2)
- SLCO4A1 (solute carrier organic anion transporter family member 4A1)
- HEY1 (hes related family bHLH transcription factor with YRPW motif 1)
- ALDOC (aldolase, fructose-bisphosphate C)
- TNNT1 (troponin T1, slow skeletal type)
- FSD1 (fibronectin type III and SPRY domain containing 1)
- PLPP2 (phospholipid phosphatase 2)
- CD55 (CD55 molecule (Cromer blood group))
- CD36 (CD36 molecule (CD36 blood group))
- PLIN2 (perilipin 2)
- GSTA1 (glutathione S-transferase alpha 1)
- RNASE1 (ribonuclease A family member 1, pancreatic)
- AKR1C2 (aldo-keto reductase family 1 member C2)
- PAM (peptidylglycine alpha-amidating monooxygenase)
- MDK (midkine)
- TWF2 (twinfilin actin binding protein 2)
- SCGB2A1 (secretoglobin family 2A member 1)
- SNAI2 (snail family transcriptional repressor 2)
- CFD (complement factor D)
- LIPA (lipase A, lysosomal acid type)
- ASPH (aspartate beta-hydroxylase)
- LGALS3BP (galectin 3 binding protein)
- IL32 (interleukin 32)
- 1060P11.3
- TRIM2 (tripartite motif containing 2)
- UBE2L6 (ubiquitin conjugating enzyme E2 L6)
- CHI3L1 (chitinase 3 like 1)
- PYGL (glycogen phosphorylase L)
- ITGA5 (integrin subunit alpha 5)
- AKR1B10 (aldo-keto reductase family 1 member B10)
- PFKFB3 (6-phosphofructo-2-kinase/fructose-2,6-biphosphatase 3)
- APOD (apolipoprotein D)
- NES (nestin)
- LOXL2 (lysyl oxidase like 2)
- PCK1 (phosphoenolpyruvate carboxykinase 1)
- IFI27 (interferon alpha inducible protein 27)
- UCHL1 (ubiquitin C-terminal hydrolase L1)
- AMIGO2 (adhesion molecule with Ig like domain 2)
- SCGB2A2 (secretoglobin family 2A member 2)
- SCD (stearoyl-CoA desaturase)
- IGFBP6 (insulin like growth factor binding protein 6)
- DPYSL3 (dihydropyrimidinase like 3)
- CGA (glycoprotein hormones, alpha polypeptide)
- MVP (major vault protein)
- SLC6A8 (solute carrier family 6 member 8)
- LDOC1 (LDOC1 regulator of NFKB signaling)
- KRT23 (keratin 23)
- SLC2A6 (solute carrier family 2 member 6)
- ANXA1 (annexin A1)
- MAOB (monoamine oxidase B)
- S100A8 (S100 calcium binding protein A8)
- HSPA2 (heat shock protein family A (Hsp70) member 2)
- NDRG1 (N-myc downstream regulated 1)
- COL1A1 (collagen type I alpha 1 chain)
- RTN2 (reticulon 2)
- FABP4 (fatty acid binding protein 4)
- COL6A1 (collagen type VI alpha 1 chain)
- GLRX (glutaredoxin)
- HMGCS1 (3-hydroxy-3-methylglutaryl-CoA synthase 1)
- NPTX2 (neuronal pentraxin 2)
- MME (membrane metalloendopeptidase)
- IFITM1 (interferon induced transmembrane protein 1)
- AKR1C1 (aldo-keto reductase family 1 member C1)
- HMOX1 (heme oxygenase 1)
- SAT1 (spermidine/spermine N1-acetyltransferase 1)
- CYB5A (cytochrome b5 type A)
- VTCN1 (V-set domain containing T cell activation inhibitor 1)
- ID4 (inhibitor of DNA binding 4)
- FOXO4 (forkhead box O4)
- EGLN3 (egl-9 family hypoxia inducible factor 3)
- LIMCH1 (LIM and calponin homology domains 1)
- ANGPTL4 (angiopoietin like 4)

Decreased expression (27):
- ADI1 (acireductone dioxygenase 1)
- ANP32B (acidic nuclear phosphoprotein 32 family member B)
- BCLAF1 (BCL2 associated transcription factor 1)
- CCNA2 (cyclin A2)
- CCNE2 (cyclin E2)
- CDC25A (cell division cycle 25A)
- CDCA8 (cell division cycle associated 8)
- EMP1 (epithelial membrane protein 1)
- FOXM1 (forkhead box M1)
- GALNT12 (polypeptide N-acetylgalactosaminyltransferase 12)
- GRWD1 (glutamate rich WD repeat containing 1)
- GTPBP8 (GTP binding protein 8)
- HOXC6 (homeobox C6)
- ING3 (inhibitor of growth family member 3)
- KIF14 (kinesin family member 14)
- LIG1 (DNA ligase 1)
- LMO4 (LIM domain only 4)
- LTF (lactotransferrin)
- ODC1 (ornithine decarboxylase 1)
- PCNA (proliferating cell nuclear antigen)
- PDLIM5 (PDZ and LIM domain 5)
- PSIP1 (PC4 and SRSF1 interacting protein 1)
- RFC2 (replication factor C subunit 2)
- SMARCA2 (SWI/SNF related BAF chromatin remodeling complex subunit ATPase 2)
- STMN1 (stathmin 1)
- SUV39H1 (SUV39H1 histone lysine methyltransferase)
- TYMS (thymidylate synthetase)
